Gene list: CPC016 SKB 24H-am-251-10.0
Species: Homo sapiens
Database: Enrichr library LINCS L1000 Chem Pert
Set type: genes differentially expressed after treatment with a drug or compound
Resource: https://clue.io/

Up-regulated or higher (59):
RNF34, RPL39L, ARPP19, DHRS12, EPHA7, ARIH1, ARHGAP25, BRAP, CD40, ASB6, BCR, DPT, REX1BD, H3C11, APOOL, HLF, ADAM10, PPP1R17, TMEM267, CTDP1, ATXN1, NUFIP1, DNAJA2, TMEM50A, FGFR2,
CACYBP, DYRK2, PTPN1, INVS, LARS2, APOE, EPAS1, HLTF, FZD1, ATXN2L, TWF2, FZD7, SEC22B, ATXN7L1, DNAJC9, BBLN, AICDA, BATF, ASF1B, OSER1, ADAM18, CEBPE, FOXJ3, CYP2J2, GABRA4,
ABHD2, DSG2, CDK2, RASGRF1, ASRGL1, ETV5, ZNF862, ACOX1, AVIL

Down-regulated or lower (42):
IGF2R, EXOSC4, RPA1, RNMT, PTPN21, ATP2B2, SLC38A7, ALDH9A1, PPBP, TJAP1, TAPBPL, PRKX, DDX4, TBC1D1, FBXO9, COPZ1, RFX1, SNX11, PLPBP, RREB1, ITCH, NUDT18, PEX11A, AGER, CCZ1,
SLC30A10, ALDOA, CCKBR, DPM3, AASS, CCND2, EXT1, SYNRG, LOC100508797, RFPL2, DBI, ACAA2, IL6ST, DBR1, WWC2, SLC25A13, LHCGR
